Mrtf Activates Tead-Yap Target GSE89182 6
Homo sapiens, Enrichr library RNAseq Automatic GEO Signatures Human

Study: GSE89182
Set type: genes differentially expressed between conditions of a GEO RNA-seq study

Up-regulated or higher (250):
ABCA10, ABCC3, ABCD2, AC068533.7, AC113404.1, ACOT1, ACTN2, ADGRG5, AEBP1, AHR, AKR1B10, ALDH3B2, ALOX5AP, ALPK2, ANKRD12, ANTXR2, APC, ARHGAP24, ARPC4-TTLL3, AS3MT, ASCL1, ATP10D, ATP2B1, ATRX, AXL,
BTBD8, C11orf98P1, CA14, CAPN13, CAPN8, CASK, CASQ1, CBX7, CCDC102A, CD109, CD82, CDC37L1, CDH16, CDK18, CEP164P1, CEP350, CHD6, CHRNA2, CLASP2, CLMP, CLOCK, CLU, CMTM7, CNTNAP3B, COL4A6,
COL7A1, CSPG4, CT476828.11, CT476828.22, CTSLP1, CYBRD1, CYP2R1, DAAM2, DCK, DEFB103A, DEFB103B, DELEC1, DGKH, DIPK1C, DIRC3, DISC1, DNAH11, DNAJB5, DNAJC18, DSC2, DSCAM, EEA1, EPGN, EPHX2, ERV3-1,
FAM13C, FAM153CP, FAM157A, FAM229B, FAXDC2, FES, FMN2, FRG2, FRG2B, GBP2, GEM, GIPC3, GJA5, GLIPR1, GLIPR2, GLYATL1, GLYATL1P1, GNPTAB, GPR161, GRK5, H2BC18, H2BP2, H3-7, HLCS, HOOK3,
HSF2, HSPB1P1, IER3, IGSF21, IL13RA1, IL1A, IL7R, ITGAX, JAKMIP1, KANK1, KCNAB1, KIAA0232, KIAA0319L, KIAA1958, KLF8, KLHL23, KLHL4, LDB3, LHFPL6, LOXL1, LRATD1, LTBP1, LYST, MAGIX, MAPK4,
MARK1, MEGF11, MEIS3, MET, MGST1, MLF1, MORN2, MRAS, MS4A7, MTUS1, MYCBP2, NAV1, NBEA, NCKAP1L, NR2F1, NREP, NRG1, NUMA1, NUPR1, OLAH, OR52K1, OR52K3P, OR52M2P, PAMR1, PBX2,
PBXIP1, PCDH9, PCDHGC5, PCNX2, PCOLCE2, PCP4L1, PDE4D, PDLIM3, PEAK1, PGGT1B, PHF20L1, PHLDB1, PKHD1, PLCH2, PLN, PLOD2, PLPP3, PLSCR4, POPDC1, PRUNE2, PTCHD1, PTPN5, QTMAN, RAB9B, RASSF5,
RCAN2, RESF1, RFX5, RLIG1, RNASE7, RNF168, RNF170, RNF217, RP11-142C4.5, RP11-206L10.2, RP11-34P13.16, RP11-366M4.11, RP11-384C12.1, RP11-438J1.1, RP11-444E17.6, RP11-577H5.5, RP11-7F17.1, RP11-903H12.5, RP13-128O4.3, RP3-403A15.5, RPS15AP9, RPS6KC1, RXFP1, SACS, SCAPER,
SEC23IP, SEPTIN7P9, SH3PXD2A, SIPA1L2, SLAMF7, SLC16A7, SLC24A1, SLC26A2, SLC28A3, SLITRK6, SMCHD1, SMCO4, SPAG9, SRL, STARD13, SUSD5, SVIL, SWT1, TCHHL1, TCIRG1, TEP1, TFE3, THEMIS3P, TIMP3, TLR2,
TLR6, TMEM71, TMEM86A, TMPRSS5, TNC, TP63, TPTE2P1, TRDN, TREM1, TRIM13, TRIM45, TTN, VANGL2, VLDLR, VTCN1, WDR12, WLS, YPEL5, ZDHHC23, ZHX3, ZNF117, ZNF133, ZNF608, ZNF789, ZNF852

Down-regulated or lower (250):
AURKA, FGF1, CTD-2311M21.2, CDC6, CHSY3, FOXQ1, PSPH, CDK1, PLK1, LIG1, KDM6A, DLGAP5, TK1, PHF19, CDCA2, SYNPO2, AC006486.9, DTL, POC1A, EIF2AK4, AIF1L, MYC, SHCBP1, POLQ, POLD2,
RASGRP3, CENPW, CCN3, HJURP, IGF1, BIRC5, EDN1, CENPM, RAD51, MELK, OR7H1P, IQGAP3, FANCI, STK39, NAV3, VIM, CDC45, SNAPC1, PLXNA4, NCAPG, CDCA8, TONSL, TMPO, CDT1, NCAPG2,
CDH13, CENPN, PELI1, SLC29A2, HMGB1, PIMREG, SLC43A3, MYBL2, TMEM97, OLFML2B, SLC1A4, SKA3, TNNT1, CHAF1B, NCAPH2, TAFA2, MASTL, EML6, CKAP2L, PLCL1, FHL1, H2AZ1, DNAH12, C1orf226, ORC1,
TRIP13, STMN1, OR7E19P, DIAPH3, BACH2, SORBS1, BUB1B, MCM2, PRC1, RP11-673C5.1, SUV39H1, UBE2S, RHBG, TMEM106A, CMC2, ARHGAP6, CCNA2, PCDHA13, PRSS12, PTGS2, CCNB1, NEURL1B, ADGRE5, DPEP2, KPNA2,
ASF1B, CERKL, TTLL4, MAFF, INMT, RGS18, NUBPL, TNNT2, CDH5, VRK1, ARHGAP20, CKLF, FRMD6, IGFBP5, HELLS, COG6, MCM7, CRIP2, CENPI, GINS4, ZNF699, TMEM45A, RRM2, CDK7, MYO1A,
KIF22, TTK, PKMYT1, DDAH1, ACE2, FANCA, MCM5, MTFR2, NEK2, GDA, CTC-432M15.3, KIF4A, EGF, ZNF462, POPDC2, MND1, DYNC2I2, LRRC49, TIMELESS, ZNF367, FAM111B, NUSAP1, SLC6A2, ISL1, TCF19,
POLD1, ESCO2, PAQR5, HROB, PRIM1, SACK1E, FEN1, RRM1, RACGAP1, GPC6, TGFB2, RUMY3, WDR62, AURKB, UBE2C, HR, HMGN2, APOBEC3B, CNN3, PCDHA11, CCN2, CEP55, CCNE2, PCSK5, MCM3,
PCLAF, AC005943.2, INHBA, CENPU, ARSH, COTL1, HSPA2, GINS2, KIRREL1, NPPB, RAD51AP1, RP11-26J3.4, MYBL1, CENPF, TYMS, FBXO5, TTC29, PTGS1, PHGDH, WFDC12, FOXM1, ATAD2, SERTM1, BRIP1, PRR11,
LYPD1, AC069542.1, FANCG, HMCN1, NCAPH, GPX8, ARL4D, KCNMB2, DDIAS, EXO1, ANLN, MAD2L1, KIF11, SCRIB, PBK, TPX2, LRAT, IGHVII-30-43, CSN1S1, E2F1, EPHX1, DTYMK, BUB1, PCNA, CHEK1,
MCM10, SACK1D, NKD1, CDC25C, MCM6, HMMR, ERCC6L, BORCS7-ASMT, CYP4F11, FHOD3, MKI67, ESPL1, MAPRE2, CKS1B, SPAG5, CDC20, GKN2, CD44, FANCD2, DHFR, ZWINT, ERFE, TMEM125, MYO19, FST
